SNX16
Homo sapiens, CM4AI KOLF21J CRISPRi Gene Perturbation Atlas, Harmonizome

Up-regulated genes (206):
EXO5, CSTA, OR52N2, PADI4, EDN1, NDRG1, NACA2, FAAP100, PGA3, CEP290, NFAM1, BEX1, DNAI3, TBK1, KCNK9, EMCN, TRAT1, HBA2, CSKMT, CYP2E1, MYADML2, BTNL8, KCNIP3, S100P, GPR78,
MSANTD5, LAMB4, LRCOL1, MEIOSIN, CMC2, SKOR1, ERGIC2, EXOSC3, CLEC1A, MYO1A, ATP2B3, LST1, OXTR, MTNR1B, ICAM5, AGAP2, CCDC68, CDH17, SOX14, ATP13A5, RABL3, ADAM9, SLC2A14, NPAP1, TMEM86A,
PCLAF, CNR2, CD48, ERAP2, PPEF1, LOC124903372, S100A14, SYNGR4, RNF224, BCL2L15, EPHB3, KCNA1, ASCL2, SLC36A2, HORMAD2, TEK, NANOS2, NKX2-5, VXN, TAF9, TLE2, DYNLRB2, LCT, TBC1D3B, UPK1B,
KLHL33, TAF9B, CDK17, LIMK2, SLC6A18, NEU4, LMX1B, DLK1, IGSF22, LENG8, DLX3, AURKC, TIMM13, IFITM10, KRT78, PSAPL1, CCN6, PCDHB9, LAMP5, PIK3C2G, GNG13, MYOM3, MYL5, DPY30, NR1I3,
LCN12, CCNJ, CCL5, SLC15A5, RANGRF, NKD2, P2RX3, PYHIN1, LYPD5, MIP, WNT8B, OXER1, BSND, CD38, CLCA1, MAT1A, CRH, KL, LPP, GBA1, NIM1K, ART3, PSTPIP1, RGPD3, MUC5B,
TMC2, ULBP1, TPCN2, PLXNA2, POPDC2, VCAM1, ART4, ATL2, PNMA2, SERINC2, WDR87, ABCA9, NOX1, PGC, COXFA4L3, ESPNL, TMEM235, ROCK2, SDR39U1, DYDC1, LRRC15, FRMD5, TNFRSF14, VN1R1, ZBTB16,
LRTM3, ANKRD66, ZMYND15, EBF2, KIF22, CSTPP1, ASB17, PKHD1L1, TECRL, GPT, C17orf114, SMIM47, ADGRD1, LEP, IRX3, LYSMD1, C9orf152, TBPL2, SIX3, SPMAP1, EPGN, ZC3H13, PLCD4, TCAP, FER1L6,
C12orf42, CRY1, CD3D, ABCC2, CFAP299, BTF3L4, S100A1, NPIPA8, PLA2G2C, COL15A1, LACTB2, BTNL3, FBXO25, ALOX15, RHOC, TMEM132C, HSD11B1, LRG1, TBX3, PLA2G5, FIMP1, TCF4, PCDHGB5, ACTR6, DYTN,
EOMES, FAM221A, ROBO4, SHISA3, INAFM1, LPO
